Organism: Homo sapiens
Source: Enrichr library L1000 Kinase and GPCR Perturbations
Set type: genes differentially expressed after knockdown, knockout, mutation or overexpression of the named gene
Resource: https://clue.io/

Up-regulated or higher (300):
ZC3H7B, GPATCH2L, CACNA1I, PCDHGB6, LRTM1, FOXN2, IFT54, EOGT, PPP4R4, MLXIP, TONSL, FOXD3, STAG3L1, KCNA10, LMAN1L, NFATC4, SLC49A3, EPB41L5, KLHL29, SYT12, ATP8B3, GOLGA8H, MTRF1, GRIK1, POMT1,
SOX14, NAG18, TBX1, INE1, DCAF4, KCNJ8, TET3, PI4K2A, AVPR1A, PRPF6, GTPBP10, FKBP6, PCDHGC3, ZNF79, SMIM7, KRTAP4-7, RGS12, GAST, OR10H2, PRKACA, ITIH4, GRIK5, BAZ2A, RO60, SIX5,
CYLC2, ASTN2, DLGAP2, SNRK, BNC1, GHRH, SLC19A4P, WRNIP1, KIF17, CA7, RPL35, SAMD4A, THPO, LOC100294145, SLC6A2, ZNF471, CPN2, PKD2L2, ACAN, FAM215A, IL36R, UNC13A, MCFD2, CFAP69, ZBTB40,
XIAP, BTBD7, H2AC15, RBMS2, ACKR2, PSORS1C1, LGI1, RNF32, MOCS1, SPATA31F2P, ARMCX4, FSHR, NFKBIE, FAM204A, IFRD1, ZNF43, ARMH3, RRH, CCDC9, CSRNP2, MTHFSD, KCNJ13, MSH4, RPA4, ZGPAT,
PDE4C, RUSC2, PTGER4, CDH20, OR1F2P, KCNIP2, TUBB2B, IL18BP, H2BC11, VPS53, OR10H1, MSI1, HNRNPM, DISC1, ST3GAL1, ACTG1, SDS, OR11A1, PLA2R1, ST8SIA3, PCDHB13, HES2, P2RX3, MIR600HG, MOB4,
H2AC14, MCPH1, TMEM40, KIDINS220, GNB3, ERCC5, DOK5, URB1, LOC100130741, PPBPP2, HARS1, SLC7A4, CYP2U1, SIKE1, CCL1, CACNA1B, RAD21L1, LTF, PPM1E, CDK20, DYRK4, NPPC, AFDN, CYP2W1, NFKBIB,
KLK14, PSMA6, TAS2R7, CHP2, KCNG2, PQBP1, DDX23, POM121L2, LATS1, VDAC1, SMR3B, USP22, GABRB3, ZNF589, PWAR5, FUT5, BPY2, NEUROG1, ZNF221, SLC1A6, AMELY, AKIRIN2-AS1, MAPK4, PPIAL4A, IL9R,
LOC100093698, SUGP1, TMOD2, POLL, RFX3, HAO1, RANBP17, EGR4, PMFBP1, H2AC4, QSOX1, EEF2, GALT, PRPF40A, PAX4, CCR9, TCF20, TPH1, RAB40A, POGZ, DOP1A, RPUSD2, AVPR2, IDH2, ANGEL1,
IL1B, RAI14, NOVA2, RFPL3S, GAS8-AS1, CRLF2, GREB1, CALB2, DKFZP434C153, GFM1, LOC100130354, CDADC1, HTR7, BTNL2, UCP3, MMP27, NPVF, KCTD17, PDHA1, PTPN14, SPIN2A, CSNK1E, CHRNG, CCKAR, PODNL1,
PRKG2, LHCGR, CDH22, CARF, MKRN3, LCOR, KLF17P1, CHRNA10, TSBP1, LOC220077, MPPED1, ZNF623, CDK8, NALF2, VN1R1, OPRL1, TRPM6, EDDM3A, ANXA10, GEMIN7, LRIG2, PDYN, CDIP1, TSR1, SLC5A1,
LOC647070, IGSF9B, LNPEP, NOP16, SLC27A2, CRYBB2, ITSN2, ADAMTS6, CRISP1, SPINT3, KCNA5, MAP3K9, MAP4K5, MC5R, TCP11, SEC63, TBX5, SMG1, PDE12, PCGF3, BMP4, HRH4, DYRK1B, SCN11A, RNASEH1,
OR7C1, MYH15, RAB40C, NCLN, MARK4, PRG3, WNT16, TMEM127, KRTAP2-4, RS1, RGS19, MRPL46, TAOK2, SNN, IRAG2, LOC92249, KIAA1654, SNTG2, PRKN, RADX, MMP28, SHOX2, PHAF1, SLC9A1, OR1E1

Down-regulated or lower (300):
AAR2 ABHD14A ABLIM1 ACAP2 ACSL5 ACTL6A ACTR1B ADAMTSL4 AGBL5 AGMAT AGO1 ALDH3A1 ANKRD49 ANXA2 ANXA7 APBA1 APBB3 AREL1 ASPSCR1 ATP2B3 AUNIP BCAS3 BIN3-IT1 C19orf53 C1GALT1
C1QBP C2CD5 C8B CAMK2A CARHSP1 CASP8AP2 CAVIN2 CDC27 CDC5L CDK13 CENPB CEP76 CERS4 CFL1 CHPF CHRNA6 CLCN5 CMTM6 CNGB3 CNOT1 CNP COA1 COASY COL19A1 COPB2
COPS6 COX5B CPNE6 CT55 CTPS2 CTSB CYCS CZIB DAG1 DBNDD1 DCAF11 DCLRE1A DDX47 DHX15 DKKL1 DMTN DNM1 DOC2A DPY19L4 DRC8 DSG2 E2F8 EIF2S3 EPB41L2 ERMAP
EVI2B FAM168A FAM66D FAM86C1P FBXO5 FCER1A FKBP2 FLOT1 FOXH1 GGCX GINS4 GJB1 GJB3 GNAS GNPDA1 GPR31 GPR35 GRAP2 GTF2H5 GZMM H2AX H2BC13 HAND2 HLA-DOA HMBS
HMGN5 HNF1B HOXA10 HOXD10 HPN HSD17B11 HSPA12A HSPA8 HTR6 IDE IGHD IL19 IL22 ING1 INTS8 IQSEC1 ISOC2 JADE2 JMJD6 KAT8 KCNK7 KCNQ1 KDELR3 KHNYN KIAA0586
KIFC3 KMT5A KNTC1 KRT17 KRTAP5-9 KSR1 LGALS1 LGALS13 LGALS14 LOC100131532 LOC644450 LOC81691 LPO LRRC8E LRRN2 LRRN3 LSM12 LYRM9 MAK16 MAN1A2 MET METRN MKRN2 MOSPD3 MPP3
MPV17 MRPL17 MRPL49 MSL2 MTMR4 MYLK3 MYO19 N4BP2L1 NAA16 NAGA NBR1 NDUFA9 NEUROD6 NIPA2 NME8 NUP42 OIP5 OR52A1 OR5I1 ORMDL2 OXT P4HA2 PAK4 PCBP2 PCIF1
PCLAF PEX19 PEX3 PHLDB1 PIGA PIGC PIGN PIK3CB PIN1 PKLR PKN2 POLQ PPARG PPAT PPP4C PPT2 PRDM2 PSMD14 PTGDS PTN PXN R3HDM1 R3HDM4 RAB3A RAB3IL1
RAB6A RABL3 RAF1 RBP3 RCC1L RGS11 RIC8B RNF208 RPA2 RPL36AL RPL39 RPN1 RPP38 RPS15A RPS6KA4 RUFY3 SAR1A SBNO2 SCARB1 SEC61A2 SEMA3A SEMA4A SERPINH1 SHTN1 SLC12A3
SLC16A8 SLC17A7 SLC2A8 SLC35F6 SLC5A2 SLC6A13 SLC6A4 SNAP91 SNCB SNTB2 SP3 SPAST SPTBN4 SRSF2 SRSF3 SRSF7 SSBP1 SSR1 ST3GAL4 STARD8 STK17A STOML1 STUB1 STUM SULT4A1
SYNGR3 TAF5 TARBP2 TBC1D17 TGFB1 THOC5 TMEM121 TMEM97 TMOD3 TMSB10 TNF TNFSF8 TP53BP2 TP63 TPI1 TRPC2 TRPC7 TRPM3 TSNAX TUBA1B TWF2 TXNRD3 TYW1 UBAP1 UBE2NL
UBOX5 UQCRQ UROS USP7 USP8 UTP6 VANGL1 VBP1 VCP VWA8 WDCP WDR83OS WSCD2 YBX2 YRDC ZBTB14 ZNF142 ZNF212 ZNF410 ZNF587 ZNF747 ZNHIT1 ZNHIT2 ZSCAN32 ZWINT

Gene set: NPY1R knockdown 96h A375
